"11-deoxy-16,16-dimethylprostaglandin E2"-7519
Homo sapiens, Enrichr library Old CMAP

Set type: genes differentially expressed after treatment with a drug or compound
Resource: http://www.broadinstitute.org/cmap/

Up-regulated or higher (100):
C1orf116, GPRC5A, OVGP1, CLBA1, FER, AQP3, DMBT1, MAP7, DIAPH1, CSNK1E, PDLIM7, ZNF79, OSGEPL1, S100P, IRF5, INF2, CD82, SEMA3B, SFTPB, LRRC61, CITED2, PTPRU, CFAP410, PTPRH, MEF2D,
CA5B, GSTA3, PATZ1, TPRA1, ZFP36L2, NUFIP1, MOB3B, MPP3, CPA4, RAB2A, IL24, ADAM8, WHRN, MED22, CD55, TCTN2, CSF1, LY96, ADARB1, SCLY, TMEM70, MED18, CTH, ASAP3, KRT6A,
MPPE1, ARG2, SLC22A13, TNFRSF10B, ARHGEF16, KRT17, CACNA2D2, ARIH2, SLC2A1, FOXO1, KMT5A, IL33R, PLEKHB1, NPR3, MRPS12, SOD2, NR2C1, PLA2G6, TGFB2, AKAP12, ARL14, DAPK3, MYL5, EXTL3, CIB2,
PTGES, SLC22A4, CDK9, NCS1, SSH3, MED25, SARM1, PPARD, OAS1, ERN2, RGS4, RO60, ICOSLG, CSGALNACT1, LDB1, BTN2A1, SCN1B, STBD1, ZNF768, BBC3, EPB41L4B, CORO1A, SEC63, LAT2, GPR137

Down-regulated or lower (100):
MARCHF3 ANG ANKFY1 AP1G2 AP1S1 ARHGEF28 B3GALT4 BBS10 BEND5 BICD1 BIRC3 BTN3A3 CABYR CADPS2 CASZ1 CBX7 CCN2 CDH3 CEP112 CLEC4E CPPED1 CTNNBIP1 CYP27B1 CYSLTR2 DDN
DHRS11 DRC4 DRC8 EFNB1 EIF5A2 EMSY ENTPD3 ESM1 EYA4 F2R FAM131B FLJ11710 GABPA GARNL3 GNG4 GUSBP3 H1-3 HIRA HIVEP3 HSD17B14 IFIT2 IFITM1 IL17RA IQCC IQSEC2
KIF13A KLHL12 LRP3 LRP5L LY6G5C MAB21L4 MAGI1 MANEA MBTPS2 MCM9 METTL25B MN1 MX1 NID2 NR3C2 NUDT11 ONECUT2 PALM PALMD PCOTH PCYT2 PGP PHC1 PLA2G2A PLEKHA2
PNRC1 POLD4 POLR1HASP PPP4R3B PRR4 PTX3 RABL6 REV3L RIGI RP2 SECISBP2 SERPINI1 SIX1 SMG1 SMPDL3B SYT17 THBS3 TINAGL1 TMOD3 TRIM66 VHL WNT7A ZCCHC2 ZNF385D ZNF767P
